Organism: Homo sapiens
Source: Enrichr library MCF7 Perturbations from GEO
Set type: genes differentially expressed in MCF7 cells after a perturbation
Resource: http://www.ncbi.nlm.nih.gov/geo/

Up-regulated or higher (402):
EIF3M, COX5B, GPR27, MTHFD2, GMFB, PSMB3, TOMM7, NOL11, S100A11, NPTN, ALDOA, CIAO2A, MORF4L1, TPI1, MMADHC, TMED7, CDIPT, STARD7, C12orf75, PFN1, EIF3CL, RPL5, TPBG, ABCE1, GNG10,
C1QBP, TPRG1L, RBM3, RACGAP1, ASAH1, DPM1, GMNN, PFDN4, RHPN2, CCNG1, MEST, DYNLL1, PHLDA2, CMPK1, TOMM5, PLK2, HIF1A, CYP51A1, RPN1, RNF11, SNHG29, C19orf33, KPNA2, CDH1, RNF149,
XBP1, POLR2J, INSIG1, NUCLEOLIN, ADIPOR1, TMEM14B, ARL6IP1, ATP5MF, PPT1, GPRC5A, RRM2, EIF4G2, TMED2, B3GALNT1, CHCHD2, ANLN, PAPSS2, SUPT4H1, RPS13, BCAS3, MAPK6, H1-10, THOC7, PABPC4, GINS1,
RNF139, RPL27, ERH, COX8A, OAZ1, MRPL36, CYC1, EIF2A, COX7A2, SKA2, COX6B1, DHCR24, CIB1, SAC3D1, CDK4, SELENOF, WBP11, RPL26, NDUFAB1, PRMT6, SNRPE, DBF4, RPL4, PPP1CC, EIF1AX,
TSPAN13, AMD1, POLR2I, DYNLT1, DEK, HSPA8, PTTG1, SSR4, COPS3, METTL2B, PSMB5, RBX1, ISOC1, SARAF, UQCR11, BAG3, DCTPP1, COX6A1, SLC7A5, NDUFA1, STRA13, HINT1, PTTG1IP, UBA2, MAD2L1,
DCPH1, SRSF6, GNG5, TMEM258, ZNG1A, YWHAQ, NRAS, PSMA6, PRDX1, MREG, SRM, SACK1D, RPS5, NAA38, NUDT19, MICU2, HACD2, CCT3, TUBB6, PTP4A2, CD164, TMEM14C, RPL19, SHCBP1, POLE3,
SLC25A32, B2M, BOLA2, PARK7, VKORC1, MTPN, LAMTOR1, PPIF, MRPS28, TMA7, AUP1, USP32P2, S100P, ERP29, IRF2BPL, RNPS1, CBX3, MIF, ARMC1, DYNLT3, MZT1, BTBD1, SRSF7, EBNA1BP2, ATP6AP1,
RPL29, WDR82, C6orf120, PSMC6, PTGES3, PHB2, CNIH1, SNX6, TMEM64, PRR11, RCN2, PTMAP5, COX7A2L, SDCBP, NMD3, ATP1B1, SELENOS, LRATD2, LAPTM4A, EEF1B2, TMPO, CMC1, RPL22L1, UGCG, TMEM38B,
RNF114, RPL23, CYP1B1, RPL11, ACBD5, RFC3, PARD6B, PLEKHB2, SEC23B, SUMO2, UNG, LOC100506847, SEMA3C, PRMT1, RAD21, SURF4, FOXC1, RPS25, SNRPD2, CANX, MRPS21, DNAJC15, CD63, RINT1, ELOVL7,
ATP5MC3, RXRA, MTCH1, UBR7, RAD51AP1, ABRACL, DERL1, SPTLC1, HSPA1A, TM9SF2, RHOC, HNRNPC, RHOA, AHCY, RNASEH2A, EGR3, CDKN1B, GALNT7, ZMPSTE24, BRK1, RPLP0P6, SLC12A2, SF3B5, UGDH, SEC23A,
TOMM20, PNMA1, TMX1, LYPLA1, GPX4, LMNB1, PSMG1, ATP5MK, KLF4, SSR2, KLF10, RAB6C, PGAM1, PRDX4, SLC25A24, NAA20, SPIN1, CD24, DCAF6, RAP2C, PSMD12, UTP18, BZW1, ENOPH1, SLC25A6,
RPA3, WWP1, DSTN, COPS5, TPD52, SUCLA2, C12orf57, TOMM6, SGPP1, PSMA4, RPL17, LOC728825, ARPP19, STRAP, LXN, SUCO, FTH1P5, ATP5F1E, RPS27A, ZNF367, PFDN5, ELOC, SSR1, ATP5ME, RPP40,
PPP2CB, ITGAV, PSMA1, TIMCC, RRS1, GOLPH3, SERINC1, NELFCD, ODC1, FTL, DPH3, ENO1, SYNGR2, JPT1, UBE2S, PCNA, ATP6V0B, RAB5IF, TRAM1, TPD52L2, HNRNPK, EIF2S3, LAPTM4B, RPS8, XPOT,
RPL18, JTB, EIF3I, TOB1, ME1, RUMY4, POP7, NQO1, GTPBP4, NDUFB11, ZNF217, GCSHP5, POLR1D, RPS9, RPL36, CPNE3, DDX21, UXS1, CA2, MYC, MSMO1, KDELR2, UBE2C, SEC61B, MT-ND4,
NDUFB4, DNAJB6, SYPL1, MT1HL1, COXFA4, NHP2, PTP4A1, MORF4, TKT, PSMG2, PPA1, ENSA, CCNB1, CKS2, FDFT1, CREG1, RNF138, LASP1, SNHG16, VAMP7, ACTL6A, G6PD, ELOB, SUMO4, TRIM16,
NAP1L1, ATP5MJ, RPS14P3, SUMO3, NAA50, RPS6KB1, FYTTD1, MAL2, UBE4A, CSE1L, SMNDC1, OTUD6B, RAB10, RBMX, TXN, MT-CO3, PLEKHF2, TVP23B, CAPZA1, FIS1, NDUFA3, CCND1, NCKAP1, TMEM123, SETP4,
H2BC12, LSM5

Down-regulated or lower (198):
SLC25A3, BPTF, NBPF14, YWHAG, GAPDH, NCOA3, NPM1, TUBA1B, S100A13, TUBA1C, DDIT4, SRP14, POP4, RPS2, HSPB1, RTRAF, MRFAP1L1, INTS2, PDHB, UQCRB, GARS1, IRAK1, PSMD6, TPD52L1, SYTL2,
DAD1, BRIP1, ACTG1, H4C3, MYO5C, GATA3, PDCD10, HAT1, HMGN1, ARPC3, PSMD2, SLC27A6, ZCRB1, NDUFB3, RPL12, PTMA, RPL6, NBPF15, LINC00052, EIF3E, ELF1, RPL24, COX6C, RPL34, NONO,
RPS19, SDHA, RFC4, EIF3H, HNRNPA1L2, HMGN2, RPL13AP6, METAP1, SEC13, RPL7A, CALM2, MALAT1, BRD2, PRKCI, ADAR, SLC39A6, TPT1, RPS4X, ETFA, HMGB2, PRKAR1A, H2BC5, SLC6A14, TBCA, RPL36A,
CCDC47, ATF4, RPS18, MYL12A, RPS14, EMC2, IDI1, GTF2IP1, RPS21, CLIC3, PSME1, HSP90B1, MT-ND2, CFL1, ZFP62, NEAT1, NUP107, SELENOW, RPL3, PIGY, RSRP1, NBPF11, RPS20, PBDC1, MLPH,
SERF2, BEX3, RPSA, RHOBTB3, DKK1, TTC3, BRMS1, PABPC1, RPS6, ARMCX6, EIF4A1, TFF1, EVL, RACK1, RPS16, CETN3, MT-CO2, KARS1, GSTM3, DSP, MPHOSPH10, AMIGO2, TOP1, HOXC6, OCIAD2,
MAGED1, H3P6, H2BC12L, HSP90AA1, TMSB10, HADHB, LPCAT1, CLTC, SLC25A5, VPS25, KRT19, HUWE1, NDUFA12, HNRNPAB, RPS23, PPIA, RSRC2, ZNF410, LDOC1, RPS24, GNAS, RPL23A, ID3, H2AC19, EEF1A1P9,
TMSB4X, INTS8, EEF1A1, RPL41, H2BC21, RPL30, HMCN1, AGR2, RAD51C, TCEAL3, POLR3K, CDK1, ATP5PB, DECR1, RPL32, RPS15A, DUS1L, HSP90AB1, ZDHHC7, RPN2, TCEAL4, GGCT, COX7C, S100A16, CDK7,
HNRNPA1, RPLP0, RPL37A, UFC1, KRT8, KRT18, PSMB4, H3-3B, EIF2S2, OXA1L, RASEF, NACA, MRFAP1, HMGN3, GLA, HNRNPA1P10, TPR, ACTB, ZC3H11A, EIF4A2, RAB13, MT-CO1, NBPF10

Gene list: transfection with siRNA targeting metastasis suppressor BRMS1 GSE53668 mcf7:268
Study: GSE53668
